CPC015 MCF7 6H-fluconazole-10.0
Homo sapiens, Enrichr library LINCS L1000 Chem Pert

Set type: genes differentially expressed after treatment with a drug or compound
Resource: https://clue.io/

Up-regulated or higher (12):
- PTPN21 (protein tyrosine phosphatase non-receptor type 21)
- COPS8 (COP9 signalosome subunit 8)
- MAPRE3 (microtubule associated protein RP/EB family member 3)
- CACNB2 (calcium voltage-gated channel auxiliary subunit beta 2)
- PTMA (prothymosin alpha)
- EI24 (EI24 autophagy associated transmembrane protein)
- CCND2 (cyclin D2)
- NPRL3 (NPR3 like, GATOR1 complex subunit)
- BCL2L10 (BCL2 like 10)
- ARF6 (ARF GTPase 6)
- AAGAB (alpha and gamma adaptin binding protein)
- CAPN9 (calpain 9)

Down-regulated or lower (6):
APEH, ATG4A, DNAH17, GM2A, HADHA, HCG4B
